Set: BA-30-VU53_0.01uM
Species: Homo sapiens
Database: Harmonizome dataset NIBR DRUG-seq U2OS MoA Box Gene Expression Profiles
Description: Dose=0.01uM (Novartis)
Set type: drug perturbation
Association: gene-drug perturbation associations by differential expression of gene following drug perturbation
Measurement: gene expression by RNA-seq

Increased expression (3):
VAPA TUBB HHATL

Decreased expression (3):
- HNRNPDL (heterogeneous nuclear ribonucleoprotein D like)
- JPT1 (Jupiter microtubule associated homolog 1)
- ZFP36L1 (ZFP36 like 1 zinc finger CCCH-type)
